sulindac
Homo sapiens, DSigDB

Evidence: expression signature from Connectivity Map microarrays

Down in HL60 cells (1):
ZNF473

Up in HL60 cells (1):
- CYP1B1 (cytochrome P450 family 1 subfamily B member 1)

Down in MCF7 cells (1):
CDKN1B

Up in MCF7 cells (2):
CYP1A1, CYP1B1

Up in PC3 cells (1):
- PPP3R1 (protein phosphatase 3 regulatory subunit B, alpha)
